# LJP006 A549 24H-PI-103-0.37

Organism: Homo sapiens
Source: Enrichr library LINCS L1000 Chem Pert
Set type: genes differentially expressed after treatment with a drug or compound
Resource: https://clue.io/

Up-regulated or higher (94):
- ABCC3 (ATP binding cassette subfamily C member 3)
- ABLIM1 (actin binding LIM protein 1)
- AMIGO2 (adhesion molecule with Ig like domain 2)
- ANXA4 (annexin A4)
- AREG (amphiregulin)
- AZGP1 (alpha-2-glycoprotein 1, zinc-binding)
- BEX3 (brain expressed X-linked 3)
- BEX4 (brain expressed X-linked 4)
- CALCOCO1 (calcium binding and coiled-coil domain 1)
- CAVIN2 (caveolae associated protein 2)
- CCND2 (cyclin D2)
- CD55 (CD55 molecule (Cromer blood group))
- CD9 (CD9 molecule)
- CDC42BPA (CDC42 binding protein kinase alpha)
- CDK5RAP3 (CDK5 regulatory subunit associated protein 3)
- CELF2 (CUGBP Elav-like family member 2)
- CFB (complement factor B)
- COL9A2 (collagen type IX alpha 2 chain)
- DDR1 (discoidin domain receptor tyrosine kinase 1)
- DDX17 (DEAD-box helicase 17)
- DDX3Y (DEAD-box helicase 3 Y-linked)
- DEPP1 (DEPP autophagy regulator 1)
- DKK3 (dickkopf Wnt signaling pathway inhibitor 3)
- DST (dystonin)
- DUSP4 (dual specificity phosphatase 4)
- EFEMP1 (EGF-like fibulin extracellular matrix protein 1)
- EGFR (epidermal growth factor receptor)
- EIF2S3 (eukaryotic translation initiation factor 2 subunit gamma)
- EIF4B (eukaryotic translation initiation factor 4B)
- ETHE1 (ETHE1 persulfide dioxygenase)
- GABARAP (GABA type A receptor-associated protein)
- GALC (galactosylceramidase)
- GALNT12 (polypeptide N-acetylgalactosaminyltransferase 12)
- GLUL (glutamate-ammonia ligase)
- GOLGA8B (golgin A8 family member B)
- GPM6A (glycoprotein M6A)
- GPX4 (glutathione peroxidase 4)
- GRN (granulin precursor)
- GSN (gelsolin)
- H2AC6 (H2A clustered histone 6)
- HBP1 (HMG-box transcription factor 1)
- HEBP1 (heme binding protein 1)
- HLA-E (major histocompatibility complex, class I, E)
- IDS (iduronate 2-sulfatase)
- IFI6 (interferon alpha inducible protein 6)
- IGBP1 (immunoglobulin binding protein 1)
- IMPDH2 (inosine monophosphate dehydrogenase 2)
- IRS2 (insulin receptor substrate 2)
- ITGA3 (integrin subunit alpha 3)
- ITGB4 (integrin subunit beta 4)
- KCNN4 (potassium calcium-activated channel subfamily N member 4)
- KCTD12 (potassium channel tetramerization domain containing 12)
- KRT18 (keratin 18)
- LAMC2 (laminin subunit gamma 2)
- LDOC1 (LDOC1 regulator of NFKB signaling)
- LETMD1 (LETM1 domain containing 1)
- LGALS3 (galectin 3)
- LGALS3BP (galectin 3 binding protein)
- LGALS8 (galectin 8)
- LTA4H (leukotriene A4 hydrolase)
- LTBP3 (latent transforming growth factor beta binding protein 3)
- LXN (latexin)
- MAP2K5 (mitogen-activated protein kinase kinase 5)
- MGLL (monoglyceride lipase)
- MGP (matrix Gla protein)
- MTMR11 (myotubularin related protein 11)
- NPEPL1 (aminopeptidase like 1)
- NT5E (5'-nucleotidase ecto)
- ORAI3 (ORAI calcium release-activated calcium modulator 3)
- PBXIP1 (PBX homeobox interacting protein 1)
- PDCD4 (programmed cell death 4)
- PRAF2 (PRA1 domain family member 2)
- QARS
- RBM34 (RNA binding motif protein 34)
- RPL31 (ribosomal protein L31)
- SAT1 (spermidine/spermine N1-acetyltransferase 1)
- SEMA3C (semaphorin 3C)
- SERPINB6 (serpin family B member 6)
- SH3BGRL (SH3 domain binding glutamate rich protein like)
- SOX4 (SRY-box transcription factor 4)
- SPATA20 (spermatogenesis associated 20)
- SRPX (sushi repeat containing protein X-linked)
- ST13 (ST13 Hsp70 interacting protein)
- TCEAL9 (transcription elongation factor A like 9)
- TFPI2 (tissue factor pathway inhibitor 2)
- TGM2 (transglutaminase 2)
- TIMP1 (TIMP metallopeptidase inhibitor 1)
- TPBG (trophoblast glycoprotein)
- TPP1 (tripeptidyl peptidase 1)
- TRAPPC6A (trafficking protein particle complex subunit 6A)
- TRIM22 (tripartite motif containing 22)
- TXNIP (thioredoxin interacting protein)
- WDR45 (WD repeat domain 45)
- WSB1 (WD repeat and SOCS box containing 1)

Down-regulated or lower (97):
ANP32E, APOBEC3B, ARPC5L, ATAD2, AURKA, AURKB, BIRC5, BUB1, CCDC86, CCNA2, CCNB2, CCNF, CDC25A, CDC6, CDCA3, CDCA8, CDK1, CDKN3, CENPA, CENPE, CENPN, CKS1B, CKS2, COX17, CSTA,
CXCR4, DBF4, DDX39A, DLGAP5, E2F2, EIF4EBP1, ELANE, ENOPH1, EXOSC4, FEN1, G0S2, GINS1, GINS2, GRWD1, GTSE1, GZMB, H2AX, H2AZ1, HCAR3, HILPDA, HJURP, HMMR, HOXC6, IL1RN, JMJD6,
KIF14, KIF18B, KIF20A, KIF4A, KPNA2, KRT13, KRT4, LAMP5, LCN2, MAD2L1, MAL, MARS1, MCM10, MKI67, MMP9, MYBL2, NCAPG2, NEK2, PBK, PFN2, PHGDH, PI3, POLE2, POLR3K, PSAT1,
PSPH, RAB5IF, RFC3, RPA3, RRM2, S100A8, S100A9, SERPINA1, SGCB, SHCBP1, SLC1A4, SNRNP25, SNRPG, SPAG5, SPRR3, TK1, TMPO, TPX2, TUBG1, UBE2C, UBE2S, YKT6
